# CPC006 HT29 6H-pd 98059-10.0

Organism: Homo sapiens
Source: Enrichr library LINCS L1000 Chem Pert
Set type: genes differentially expressed after treatment with a drug or compound
Resource: https://clue.io/

Up-regulated or higher (8):
- ACTL7A (actin like 7A)
- CBLL1 (Cbl proto-oncogene like 1)
- COPS8 (COP9 signalosome subunit 8)
- CRB1 (crumbs cell polarity complex component 1)
- CUL4B (cullin 4B)
- DDB2 (damage specific DNA binding protein 2)
- FZD7 (frizzled class receptor 7)
- IDUA (alpha-L-iduronidase)

Down-regulated or lower (28):
- AASS (aminoadipate-semialdehyde synthase)
- ACSBG1 (acyl-CoA synthetase bubblegum family member 1)
- ALOX5AP (arachidonate 5-lipoxygenase activating protein)
- ALX3 (ALX homeobox 3)
- AMDHD2 (amidohydrolase domain containing 2)
- APOE (apolipoprotein E)
- ARHGAP33 (Rho GTPase activating protein 33)
- ARHGAP35 (Rho GTPase activating protein 35)
- CA4 (carbonic anhydrase 4)
- CAPRIN1 (cell cycle associated protein 1)
- CARMIL1 (capping protein regulator and myosin 1 linker 1)
- CCR9 (C-C motif chemokine receptor 9)
- CD44 (CD44 molecule (IN blood group))
- CDK6 (cyclin dependent kinase 6)
- CLDN7 (claudin 7)
- DDIT4 (DNA damage inducible transcript 4)
- DLEC1 (DLEC1 cilia and flagella associated protein)
- EN1 (engrailed homeobox 1)
- FAM149B1 (family with sequence similarity 149 member B1)
- FAM153A (family with sequence similarity 153 member A)
- FDFT1 (farnesyl-diphosphate farnesyltransferase 1)
- GNA15 (G protein subunit alpha 15)
- HDAC6 (histone deacetylase 6)
- HTR5A (5-hydroxytryptamine receptor 5A)
- NOS3 (nitric oxide synthase 3)
- RAC2 (Rac family small GTPase 2)
- SH3BP5 (SH3 domain binding protein 5)
- SMNDC1 (survival motor neuron domain containing 1)
